# sanguinarine-2927

Organism: Homo sapiens
Source: Harmonizome dataset CMAP Signatures of Differentially Expressed Genes for Small Molecules
Set type: small molecule perturbation
Association: gene-small molecule associations by differential expression of gene following small molecule perturbation
Measurement: gene expression by microarray

Increased expression (97):
- ABL2 (ABL proto-oncogene 2, non-receptor tyrosine kinase)
- AHSA1 (activator of HSP90 ATPase activity 1)
- AQP1 (aquaporin 1 (Colton blood group))
- ARC (activity regulated cytoskeleton associated protein)
- AREG (amphiregulin)
- ATF3 (activating transcription factor 3)
- ATP1B1 (ATPase Na+/K+ transporting subunit beta 1)
- BAG3 (BAG cochaperone 3)
- BAMBI (BMP and activin membrane bound inhibitor)
- BMP6 (bone morphogenetic protein 6)
- CCN3 (cellular communication network factor 3)
- CLU (clusterin)
- CREM (cAMP responsive element modulator)
- CSRP2 (cysteine and glycine rich protein 2)
- CXADR (CXADR cell adhesion molecule)
- CXCL2 (C-X-C motif chemokine ligand 2)
- DHRS9 (dehydrogenase/reductase 9)
- DNAJA1 (DnaJ heat shock protein family (Hsp40) member A1)
- DNAJA4 (DnaJ heat shock protein family (Hsp40) member A4)
- DNAJB1 (DnaJ heat shock protein family (Hsp40) member B1)
- DNAJB4 (DnaJ heat shock protein family (Hsp40) member B4)
- DUSP1 (dual specificity phosphatase 1)
- DUSP4 (dual specificity phosphatase 4)
- EGR1 (early growth response 1)
- EGR3 (early growth response 3)
- EIF5 (eukaryotic translation initiation factor 5)
- EPS8L1 (EPS8 signaling adaptor L1)
- ESRP1 (epithelial splicing regulatory protein 1)
- FBXL14 (F-box and leucine rich repeat protein 14)
- FOSB (FosB proto-oncogene, AP-1 transcription factor subunit)
- FZD7 (frizzled class receptor 7)
- GADD45B (growth arrest and DNA damage inducible beta)
- GEM (GTP binding protein overexpressed in skeletal muscle)
- GLB1L (galactosidase beta 1 like)
- H2AC14 (H2A clustered histone 14)
- H2AC16 (H2A clustered histone 16)
- H2AC17 (H2A clustered histone 17)
- H2AC8 (H2A clustered histone 8)
- H2BC8 (H2B clustered histone 8)
- H3C1 (H3 clustered histone 1)
- H3C10 (H3 clustered histone 10)
- H3C11 (H3 clustered histone 11)
- H3C12 (H3 clustered histone 12)
- H3C2 (H3 clustered histone 2)
- H4C1 (H4 clustered histone 1)
- H4C11 (H4 clustered histone 11)
- H4C2 (H4 clustered histone 2)
- H4C3 (H4 clustered histone 3)
- H4C5 (H4 clustered histone 5)
- HES1 (hes family bHLH transcription factor 1)
- HMOX1 (heme oxygenase 1)
- HSPA1A (heat shock protein family A (Hsp70) member 1A)
- HSPA4L (heat shock protein family A (Hsp70) member 4 like)
- HSPA6 (heat shock protein family A (Hsp70) member 6)
- HSPB1 (heat shock protein family B (small) member 1)
- HSPH1 (heat shock protein family H (Hsp110) member 1)
- ID1 (inhibitor of DNA binding 1)
- ID2 (inhibitor of DNA binding 2)
- IER5 (immediate early response 5)
- IFIT2 (interferon induced protein with tetratricopeptide repeats 2)
- IL24 (interleukin 24)
- INHBA (inhibin subunit beta A)
- ISG15 (ISG15 ubiquitin like modifier)
- JUN (Jun proto-oncogene, AP-1 transcription factor subunit)
- KLF4 (KLF transcription factor 4)
- KLF5 (KLF transcription factor 5)
- KLHL25 (kelch like family member 25)
- LRRC23 (leucine rich repeat containing 23)
- MMP1 (matrix metallopeptidase 1)
- MMP19 (matrix metallopeptidase 19)
- MRPL18 (mitochondrial ribosomal protein L18)
- MT1G (metallothionein 1G)
- MT2A (metallothionein 2A)
- MXD1 (MAX dimerization protein 1)
- NR4A1 (nuclear receptor subfamily 4 group A member 1)
- NR4A2 (nuclear receptor subfamily 4 group A member 2)
- NR4A3 (nuclear receptor subfamily 4 group A member 3)
- PAPSS2 (3'-phosphoadenosine 5'-phosphosulfate synthase 2)
- PCDH9 (protocadherin 9)
- PDE4DIP (phosphodiesterase 4D interacting protein)
- PPP1R15A (protein phosphatase 1 regulatory subunit 15A)
- RPL13P5 (ribosomal protein L13 pseudogene 5)
- RSRC2 (arginine and serine rich coiled-coil 2)
- SERPINH1 (serpin family H member 1)
- SGK1 (serum/glucocorticoid regulated kinase 1)
- SLC5A3 (solute carrier family 5 member 3)
- SLC7A11 (solute carrier family 7 member 11)
- SOX4 (SRY-box transcription factor 4)
- TENT5C (terminal nucleotidyltransferase 5C)
- THBS1 (thrombospondin 1)
- TMEM143 (transmembrane protein 143)
- TNFAIP6 (TNF alpha induced protein 6)
- TNFSF14 (TNF superfamily member 14)
- TRA2B (transformer 2 beta homolog)
- TSPAN13 (tetraspanin 13)
- USPL1 (ubiquitin specific peptidase like 1)
- ZBTB38 (zinc finger and BTB domain containing 38)

Decreased expression (99):
- ABCC4 (ATP binding cassette subfamily C member 4 (PEL blood group))
- ACYP1 (acylphosphatase 1)
- AGO1 (argonaute RISC component 1)
- AGPAT5 (1-acylglycerol-3-phosphate O-acyltransferase 5)
- AIFM1 (apoptosis inducing factor mitochondria associated 1)
- ALDH18A1 (aldehyde dehydrogenase 18 family member A1)
- APOLD1 (apolipoprotein L domain containing 1)
- APPL1 (adaptor protein, phosphotyrosine interacting with PH domain and leucine zipper 1)
- BHLHE40 (basic helix-loop-helix family member e40)
- C8ORF60
- CAAP1 (caspase activity and apoptosis inhibitor 1)
- CAD (carbamoyl-phosphate synthetase 2, aspartate transcarbamylase, and dihydroorotase)
- CBR4 (carbonyl reductase 4)
- CCDC47 (coiled-coil domain containing 47)
- CCL2 (C-C motif chemokine ligand 2)
- CD302 (CD302 molecule)
- CDC7 (cell division cycle 7)
- CEBPA (CCAAT enhancer binding protein alpha)
- CTPS1 (CTP synthase 1)
- DCAF6 (DDB1 and CUL4 associated factor 6)
- DDHD2 (DDHD domain containing 2)
- DHCR24 (24-dehydrocholesterol reductase)
- DHCR7 (7-dehydrocholesterol reductase)
- DHRS3 (dehydrogenase/reductase 3)
- DPYD (dihydropyrimidine dehydrogenase)
- E2F8 (E2F transcription factor 8)
- ELOVL6 (ELOVL fatty acid elongase 6)
- FAR2 (fatty acyl-CoA reductase 2)
- FOXJ2 (forkhead box J2)
- FPGT (fucose-1-phosphate guanylyltransferase)
- GCA (grancalcin)
- GFI1 (growth factor independent 1 transcriptional repressor)
- GINS1 (GINS complex subunit 1)
- GMCL1 (germ cell-less 1, spermatogenesis associated)
- HILPDA (hypoxia inducible lipid droplet associated)
- HMGA2 (high mobility group AT-hook 2)
- IMPACT (impact RWD domain protein)
- INAVA (innate immunity activator)
- INSIG1 (insulin induced gene 1)
- INSIG2 (insulin induced gene 2)
- KBTBD11 (kelch repeat and BTB domain containing 11)
- KDM3A (lysine demethylase 3A)
- LRRC37A2 (leucine rich repeat containing 37 member A2)
- LRRC42 (leucine rich repeat containing 42)
- LY75 (lymphocyte antigen 75)
- MINDY3 (MINDY lysine 48 deubiquitinase 3)
- MNS1 (meiosis specific nuclear structural 1)
- MTHFD1 (methylenetetrahydrofolate dehydrogenase, cyclohydrolase and formyltetrahydrofolate synthetase 1)
- MXI1 (MAX interactor 1, dimerization protein)
- NDRG1 (N-myc downstream regulated 1)
- NOD1 (nucleotide binding oligomerization domain containing 1)
- NOL12 (nucleolar protein 12)
- NPIPB3 (nuclear pore complex interacting protein family member B3)
- OXCT1 (3-oxoacid CoA-transferase 1)
- PAGR1 (PAXIP1 associated glutamate rich protein 1)
- PALB2 (partner and localizer of BRCA2)
- PDXDC1 (pyridoxal dependent decarboxylase domain containing 1)
- PFKFB3 (6-phosphofructo-2-kinase/fructose-2,6-biphosphatase 3)
- PGRMC2 (progesterone receptor membrane component 2)
- PIEZO1 (piezo type mechanosensitive ion channel component 1 (Er blood group))
- POGK (pogo transposable element derived with KRAB domain)
- POLA2 (DNA polymerase alpha 2, accessory subunit)
- POLR1HASP (POLR1H antisense, pseudogene)
- PRKAR2B (protein kinase cAMP-dependent type II regulatory subunit beta)
- RABL3 (RAB, member of RAS oncogene family like 3)
- RARS1 (arginyl-tRNA synthetase 1)
- RASSF2 (Ras association domain family member 2)
- RBM38 (RNA binding motif protein 38)
- RCBTB2 (RCC1 and BTB domain containing protein 2)
- REEP4 (receptor accessory protein 4)
- RGS13 (regulator of G protein signaling 13)
- RINT1 (RAD50 interactor 1)
- RPIA (ribose 5-phosphate isomerase A)
- RRAS (RAS related)
- RSBN1 (round spermatid basic protein 1)
- SACS (sacsin molecular chaperone)
- SEH1L (SEH1 like nucleoporin)
- SEMA4A (semaphorin 4A)
- SFXN3 (sideroflexin 3)
- SLA (Src like adaptor)
- SLC2A3 (solute carrier family 2 member 3)
- SLC39A14 (solute carrier family 39 member 14)
- SOHLH2 (spermatogenesis and oogenesis specific basic helix-loop-helix 2)
- STK39 (serine/threonine kinase 39)
- SUV39H1 (SUV39H1 histone lysine methyltransferase)
- SYNE3 (spectrin repeat containing nuclear envelope family member 3)
- TBL1XR1 (TBL1X/Y related 1)
- TGM5 (transglutaminase 5)
- TMEM131L (transmembrane 131 like)
- TMEM183A (transmembrane protein 183A)
- TMEM38B (transmembrane protein 38B)
- TMEM45A (transmembrane protein 45A)
- TNF (tumor necrosis factor)
- TRIM8 (tripartite motif containing 8)
- TUBGCP5 (tubulin gamma complex component 5)
- UBA5 (ubiquitin like modifier activating enzyme 5)
- WDR3 (WD repeat domain 3)
- WT1 (WT1 transcription factor)
- ZBED1 (zinc finger BED-type containing 1)
